Markers Of Substantia Nigra, Pars Compacta In Mesencephalon PMID22996553
Mus musculus, Enrichr library HDSigDB Mouse 2021

Study: PMID:22996553
Set type: gene signatures collected for Huntington's disease research
Resource: https://www.hdinhd.org/

Genes (160):
Asb5, Apba1, Gsg1l, Cckar, Col12a1, Cntn6, Tmem255a, Vat1, Foxa1, Clstn2, Kif26b, Galntl6, Dlk1, Cryge, Rasl11b, Slc18a2, Dcc, Chrm5, Gbe1, Vav3, Sema6d, Sdc2, Prkar2b, Bend4, Ebf3,
Cnih3, Chrnb3, Ajap1, Cmas, Tub, Snca, Cplx2, Pid1, Klhl13, Gabra4, Matn3, Gpr152, Prkcd, Coro2a, Aldh1a7, Hpgd, Lmo3, Spcs3, Gfra1, Olfm3, Rcan2, Rab3c, Oxtr, Kank4, Rspo2,
Smpd3, Man1c1, Tpbg, Fezf1, Mcc, Gpr161, Lmx1b, Vgll3, Slc10a4, Rgs4, Ccdc85a, Cadps, Slc6a3, Resp18, Nr4a2, Syt17, Tmem132b, Cldn1, Gdpd5, Vav2, Siah3, Cntn4, Sdc1, Scube1, Atp6v1b2,
Gpr26, Ret, Klhl1, Prok2, Pgm2l1, Kcng3, Tubb4b, Cdk14, Lrrc3b, Slc8a1, Oc90, Bsn, Sv2c, Smpx, Ankrd29, Comtd1, Sstr1, Cyp2s1, Foxa2, Tubb2a, Kcnj6, Ank1, Slc2a13, En1, Chrna6,
St8sia6, Ntsr1, Tubb2b, Slc35d3, Robo2, Mtcl1, Osbpl10, Dok6, Pcdh8, Enpp1, Trpc6, Adm, Pou3f2, Cbln1, Fgf13, Pappa, Nrxn3, Peg10, Cers6, Npnt, Cadps2, Rims1, Dapl1, Ddc, Bnc2,
Rerg, Eno3, St3gal1, Nipsnap3b, Htr1f, Rgs16, Pbx1, Ntn1, Dgkh, Ncapg, Elavl2, Unc13c, B3galt1, Slitrk4, Pkib, Kcnd3, Syt1, Osbpl3, Pygl, Lrrc55, Zar1, Drd2, Rdh12, Atp2a3, Pip5k1b,
Rnf144b, Cntn5, Styk1, Lmod3, Satb1, Rspo4, Chrna7, Rgs6, Pgr, Cab39l
